Gene set: SLC9B1
Species: Homo sapiens
Database: Enrichr library LINCS L1000 CRISPR KO Consensus Sigs
Set type: genes differentially expressed after knockdown, knockout, mutation or overexpression of the named gene
Resource: https://maayanlab.cloud/sigcom-lincs/#/Download

Up-regulated or higher (243):
PEA15, CAP2, TTC3, PKM, PPP3CA, CD2, EHF, CCNB1IP1, BAD, RGCC, LTF, LMO4, CRLF1, C1RL, IDO1, USP34, CXCL9, SELENOP, CXCL11, KRT19, PRSS8, GANAB, NDFIP1, SOD2, PDE10A,
LRBA, TMEM165, MGAT4B, DEAF1, TM7SF2, IL6ST, MPZL2, CNBP, PCP4, HLA-DQB1, HLF, EBAG9, DEGS1, GTF2A2, YME1L1, DENND5A, ID3, MAPK1, SGPP1, CKB, NRGN, HACD1, SET, CD99, SEC23A,
DEK, SUMO1, HS2ST1, COMP, TLR1, TGFB1, SDC2, TPM4, ANP32A, SEMA3C, EPCAM, FAP, SRP9, TMEM158, SIRT3, EVI2A, RPS5, PLS3, SVIL, GNG10, COLEC12, MEX3D, SLBP, CLIC3, TIMP3,
SPON1, CAPRIN1, PCLAF, SSX2IP, GPR88, DAZAP2, CTSB, TMEM135, KLF9, CP, CFI, SELENOF, GGCX, ACTN1, ESRP1, SLC16A1, HLTF, ATF1, GCHFR, SC5D, MAP7, TRAM1, CREB1, RNF130, IFITM3,
SERPINI1, TMEM230, TCL1A, FOLR1, CADM1, MCUB, CDKN3, CPVL, LRRC15, PRKRA, SLC9D1, PAICS, SELENOT, COL10A1, PGGHG, DCK, BCAP29, RAD23B, PER3, CAMK2N1, TGFBR2, CHI3L1, SCD, MGAT4A, MAT2B,
AIDA, LOX, IFRD2, PDP1, ENC1, EFEMP1, ID1, GAS1, KLHDC3, LAPTM4B, KIF1B, GALNT3, HACD3, ARMC1, DONSON, CAPZB, CCNA2, YIPF5, MSMO1, NMU, GRK2, VTCN1, PRKAR2B, PIGP, RAB23,
TMEM14B, SNX10, TSPAN6, MXRA7, PLA2G2A, GSTM3, APOA1, DNASE2, GLUL, ARL6IP5, CPE, GASK1B, ATAD2, FPGS, EEF1E1, NNT, ANXA3, MMP11, FCGR2A, CALD1, MMD, HHEX, GLO1, PRNP, C1QTNF3,
ASPH, CLEC2B, CA2, CITED2, SCYL2, NVL, RCN2, NPTN, RDX, GPX1, MAPK14, CYBRD1, SELENBP1, TMEM126B, SLC30A5, FASN, GBP1, CD164, SLC25A14, DUT, SCARB2, RBP4, CXCL10, PTK2, SPTSSA,
SST, METTL5, GBP2, WASF1, SCML1, EXOC5, PPP2R5C, PTTG1, ADAMDEC1, TYMS, EIF2S2, MAN1A2, ARPC5, GNAS, ANPEP, SNAI2, PLAU, SERPINF1, CDC42, MECOM, GGH, CNIH4, HMGN1, NPY, NSMF,
BAG2, PITX1, DEPDC1, CNN3, CDK2AP1, TCEAL9, SLC38A2, ATXN10, MEIS2, SORT1, ITGA6, TMEM50B, HIRA, SH3GLB2, PLOD2, SNCA, FAM3C, CLDN4

Down-regulated or lower (248):
EDN3, COL14A1, POLR3G, IRF9, CTSW, IGF1R, COL4A1, ADGRG2, TKTL1, TACC2, HMGCS2, SRD5A1, HMOX1, PARP12, TMEM255A, CRYBG1, PLCE1, RABEP2, SRPX, IFIT3, SNX11, IL7R, RCN1, TMEM176B, GAPDH,
SP2, HSPB8, PDGFA, CXCL14, CYP4B1, SWAP70, IL1R2, DDB2, IFIT1, FGFR1, NFATC3, LAMP3, GAREM1, TNFAIP3, HERC5, CRYAB, PIR, TCIM, MT1F, ATP1A2, CALML3, DUSP5, PTPRN2, PDZK1, IGFBP4,
MX1, FHL2, BCAS1, SEMA6A, CNOT4, SASH1, GOLGA8H, TFF1, EEF1A2, CAPN6, IFI6, CEACAM5, HEPH, ARL14, YY1AP1, IGFBP6, CFDP1, ROBO1, IKBKE, PLA2G4C, SCD5, OASL, MTUS1, AQP3, PCM1,
EDNRB, HERC6, VWF, ZNF185, CEACAM7, RET, TNIP1, ALCAM, SYNM, TFF3, SERPINB4, CXCL2, NOTCH2NLA, GSTK1, SLC12A2, VEGFD, SUV39H1, LY6D, RELB, MATN2, HOMER1, BPIFA1, FGL1, SFTPA2, ABCA3,
MT1HL1, MT1H, PUF60, PAPSS2, GPX2, SPRR2B, SLC75A1, PHLDA1, SPINK1, APOLD1, ARHGEF40, ETV5, CALCA, PFKFB3, SEMA5A, OAS1, PTHLH, IFIT5, KLK13, SCGB1D2, ISG20, ADO, LRP4, PLCB4, NUP93,
ANO1, CLU, CH25H, RRAD, CES1, MLPH, CXCL5, RRAGD, MFAP3L, FGB, RHOF, CD93, PYCARD, ZMAT3, CLDN5, MIA, MAGEA1, CFD, BIRC3, OPHN1, REX1BD, MT1G, HEATR1, MID1, ICAM2,
CDKN1A, GPR137B, TUBB2A, GSPT2, AFF1, AKR1B10, ANK2, APOD, CCL21, FGF2, TTC39A, MGP, TSLIG3A, MYH11, HSD17B2, TCF7, AATF, MX2, MGLL, KCNJ16, TCN1, IGF2BP2, IER5, NPAS2, FGA,
MAGEA3, CSRP2, AKAP12, SH2B2, UPP1, HYOU1, CRABP1, RND3, RAB11FIP1, HPGD, OXTR, TUBB2B, MUC5B, FIS1, FZD10, NRCAM, MT1X, PELI1, HTATIP2, MAP4K4, INSR, CCL20, SCGB2A2, LSM5, MYBPC1,
RUNX3, CA12, ABLIM1, DEFB4A, KBTBD11, TM4SF4, NTRK2, TYRP1, SRGN, GPM6B, SOD3, S100A11, TENT5A, MT2A, RAPGEF5, CXCL6, GSTP1, USP7, IFI44L, SP110, NEFH, LGALS3BP, GLA, TGFBR3, ACKR1,
PLA1A, TAC1, NES, TGFA, ADAT1, GCNT3, IFI27, PSMD11, AHNAK2, GRWD1, RELN, MT1E, ISG15, NTS, HSPA1A, RBM6, UBR4, GLOD4, ELF1, BEX1, OAS2, PTEN, TRIM36
